Organism: Rattus norvegicus
Source: Enrichr library DrugMatrix
Set type: genes differentially expressed in rat or human cells and tissues after a compound
Resource: https://ntp.niehs.nih.gov/drugmatrix/

Up-regulated or higher (296):
Mrps30, Rpl23, Acss2, Tmem97, Ndufs2, Marchf6, Cyp3a23-3a1, Chpt1, Rbbp7, Rpl6, Gstp1, Sdhd, Sdhb, Pcca, St3gal6, Psma2, Pi16, Psme1, Apoa1, Cd14, Atp5po, Rsl1d1, Rpl12, Trappc13, Jade1,
Psma5, Cxcl9, Ets2, Cycs, Atp6ap2, Cyp3a18, Ccs, Enc1, Ndufa3, Cops4, Rheb, Serpina10, Cox7b, Rpl21, Pabir1, Cyb5a, Myh9, Ndufb11, Pef1, Hspa8, Hmgcr, Ola1, Rps17, Vdac2, Pgcka1,
Epb41l5, Rps3a, Atp5f1c, Fh, Wdr13, Uso1, Psmb3, Rps10, Ugp2, Gfm1, Rab38, Ephx2, Cmbl, Nit1, Bag3, Apoo, G0s2, Rps6, Psme2, Bckdhb, Prps1, Ddc, Rps19, Usp5, Kat2b,
Slc40a1, Akr7a3, Gadd45a, Ctsl, Rab11a, Dlat, Gars1, Immt, Ppp1cb, Ugt2b15, Ephx1, C1qbp, Gsta2, Cyp2c6, Tsku, Nme2, Auh, Hnrnpk, Comt, Acly, Cisd1, Rnf128, Tmed2, Eci3, Timm23,
Abcb6, Cmc1, Prdx1, Cavin3, Abcc3, Actl6a, Cbr4, Selenbp1, Tmem126a, Rexo2, Gbe1, Decr1, Lamtor1, Psmc4, Afg3l2, Psmd13, Eif3h, Creg1, Tpt1, Osbpl9, Cul3, Tmem205, Gstm1, Gsta3, Fam98a, Gstt3,
Hspe1, Gclc, Hspa13, Usp14, Fkbp11, Zfp36l1, Mat2b, Serp1, Acsl4, Cdv3l1, Rps20, Acaa1b, Tmem134, Bcap31, Tmem70, Usp3, Tfrc, Fasn, Pitrm1, Psma6, Timm10, UGT1A6, Ran, Bpnt1, Nek7,
Lrpprc, Rps15, Cdh1, Mif, Reep6, Bkgd, Hmox1, Phb2, HIAT1, Gclm, Ppcs, Lyplal1, Xylb, Gdi2, Pgrmc1, Nqo1, Kgd4, Stbd1, Psma1, Tbca, Ubl3, Ugdh, Rmnd5a, Mrpl53, Akr1d1,
Sult1e1, Rps11, Tbce, Stt3b, Mcee, Psmc2, Larp4b, Pmpca, Chmp5, Mgst1, Mvd, Epcam, Pbld1, Atp5mc3, Gsr, Atp5pb, Hprt1, Pts, Nudt7, Ndufb8, Krcc1, Vdac3, Cyp51, Eif2s2, Ptgr1,
Abcb11, RGD1565157, Psma4, Glyatl2, Psme4, Acaa2, Acadl, Mrps7, Dnajc3, RGD1564906, Lactb2, Kdelr2, Bzw1, Rab5if, Tpsb2, Tmed7, Ankrd13c, Hnrnpm, Aox1, LOC302085, Pnpt1, Mal2, P4hb, Cxcl1, Lgals8,
Cpeb4, Ppp4r3a, Manba, Fmo5, Adss2, Ebpl, Rad23b, Luc7l2, Sod2, Atp5mc1, Itpa, Dpp4, Aldh3a2, Pgam1, Tgoln2, Me1, Gnpnat1, Rpl39, Npm1, Rps8, Commd6, Tubb4b, Aldh6a1, Psmd2, Nipsnap1,
Sec23b, Rnls, Rnf139, Srsf5, Orm1, Ndufa5, Commd5, Tmed9, Irak1, Slc22a18, Slc22a1, Vps29, Rpl32, Pcbp1, Ifrd1, Fam120a, Ptcd3, Pdia3, Usp33, Ftcd, Timcc, Idi1, Cidea, Eif2s1, RGD1561181,
Tm9sf2, Ufsp2, Nsun2, Clpx, Ndufa10l1, Chchd3, Ciapin1, Pfdn2, Samm50, Amfr, Ube2l6, Spcs3, Msmo1, Usp18, Mrpl17, Plin3, Psmc1, Lamp1, Slc48a1, Furin

Down-regulated or lower (304):
Ndufb5, Gck, C4bpb, Flna, Sod1, Ppdpf, Alas2, Prdx4, RT1-Da, Dgat2, Sephs2, Psmb7, Pkdcc, Sert1, Pxmp4, Cpt1a, Retsat, Ttc13, Cth, Pccb, Fcna, Pc, Trir, Alb, Tmem150a,
Rbis, Cd63, Ahcy, Asgr2, C13h1orf115, Cxxc5, Adipor2, Lman1, Masp2, Rarres2, Vtn, Fcgrt, C1qc, Herpud1, Acadm, Abhd2, F10, Dcxr, Htra1, Macrod1, Osgin1, Insig2, Nrep, Nfib, Nlgn2,
Txn1, Os9, Pklr, Cyp4f6, Polg2, Sult1a1, Mpc1, Azgp1, Hadh, Gjb1, C1qb, Dnpep, Apcs, Cope, Cpn1, Lipc, Pfdn5, Dapk1, Ndufs7, Asgr1, Glul, Egfr, Apoa5, Chka, Lage3,
Fmo1, Ctla2a, Tmem176a, Atp5f1d, Serpina11, Nedd8, Rpl29, Txndc15, Btg2, Macroh2a1, Uqcrh, Dmgdh, Rida, Tln2, Ccdc80, Ldha, Fabp1, Tmem53, Ppa1, Ttn, Cisd3, Abcc6, Mtarc2, Slpi, A2m,
Son, Adh1c, Msrb1, G6pc1, Prph, Acads, Prodh1, Fgb, Eef1b2, LOC120101643, Ltbp4, Stmn1, Serpina3m, Slc25a25, Csrp1, Mtx2, Hal, Atp5mf, Etfb, Ppp1r3c, Ccl6, Mgat4b, Gckr, Hp, Upb1,
Pdia5, Hacl1, Plpp3, Sparc, Nptxr, Kynu, Cnppd1, Mgat1, Abi1, Acsl1, Hsd17b10, Mpnd, Rnase4, Reln, Acta2, Adtrp, Nr1h3, Cpb2, Tst, Agt, Mpst, Wfdc2, Tmbim6, Proc, Glod5,
Pkig, Dpys, Serpina3c, Mbl1, Lrp1, Ninj1, Cd74, Baat, Atp5mc2, Fetub, Npc2, Itih3, Mrpl27, C4bpa, Atp2b1, Ca3, Sdc2, Mrps5, Pecr, Avpr1a, Tacr1, Serpina3n, Fabp7, Inmt, C3,
Gnmt, Sult2a1, Cfap20, Tyrobp, Pnp, Stmp1, Prodh2, Pigr, Raly, Plg, Cyp2e1, Fbp1, Cxcl12, Depp1, Ctsf, Stard10, Cideb, Adora3, Ypel3, Cfi, Apoc1, LOC685548, Uqcc2, Ip6k1, Ndufb10,
Slc34a2, Cyp2a2, Tmem256, Aif1, Sdf4, Alcam, Ldhal1, Sigmar1, Rack1, Srd5a1, Hsd17b6, Ssna1, Slc6a13, Serpini2, Cdo1, Pttg1ip, Mtch2, Ibsp, C1qa, Serpind1, Fads2, Crym, Pck1, Tagln2, Igfbp3,
Gchfr, Slc22a7, Apoe, Stac3, Atp6v1c1, Khk, Atp5f1a, Hao2, Oaf, Serping1, Rpl10, Pcolce, SULT1C1, C9, Mmp2, Asic3, Ctsc, Notch2, Shmt2, Rbp1, Cyp2c22, Tsc22d1, Nudt4, Aspg, Pgap6,
Lamp2, Pon1, Rpl10a, Csad, Urah, Nr0b2, Ctdsp1, Use1, Gc, Selenop, Bsg, Hrg, Sds, Ang, H1f0, Mxd4, Isca2, Lias, Jchain, Rpsa, Cdh17, Vkorc1, Smad5, Pmvk, Nt5e,
Cdc50a, Rab29, Cp, Slc10a1, Cyp2c11, Plbd2, Phlda3, Itih4, Dlc1, Popdc2, Papss2, Amacr, Hmga2, Clec4f, Cops9, HSD3B, Pemt, Map2k5, Cyp1a2, Ces1c, Spp2, Pgk1, Cbs, Ghdc, Dnase1l3,
Abhd8, Agpat2, Wbp1l, Lcat

Gene list: Carbamazepine-490 mg/kg in CMC-Rat-Liver-5d
